# IHO1

Organism: Homo sapiens
Source: Harmonizome dataset LINCS L1000 CMAP CRISPR Knockout Consensus Signatures
Set type: gene perturbation
Association: gene-gene associations by differential expression of gene A following perturbation of gene B
Measurement: gene expression by L1000 assay

interactor of HORMAD1 1 (NCBI Entrez Gene Database, 339834)

Increased expression (249):
CHAC1, TIMM22, CXCL8, ASS1, FIS1, HSPA1A, SSBP2, CXCL5, MAGEA3, METRN, IFI6, PTHLH, ASNS, HSPB1, CXCL1, PLAAT3, SLC7A11, HMGCS1, S100P, HSPA2, SLC12A2, FKBP11, ADIRF, FTH1, GPRC5A,
TFPI2, KLHL24, PIR, TKTL1, DDIT3, PENK, CALB1, BMP4, POU2AF1, GPM6B, CXCL13, RNASE1, IGFBP6, SGCE, IFI27, CA12, TXLNA, ATP9A, JCHAIN, AKR1C3, TSPAN8, MVP, ZBTB10, MT1X, ARMCX3,
AKR1C2, JUNB, CCL20, PIK3IP1, LCN2, ZNF91, REG1A, MAGEA12, DNAJB2, FBXO11, KLF9, TNFAIP3, TNFRSF17, AK1, HMOX1, RPS27L, CARMIL1, SEL1L3, GREM1, ASAP2, REG3A, TIMP4, ARMCX6, EIF5, IGFBP2,
ZIC1, SLC39A4, PCK1, SELE, ADH1B, TM4SF1, MEOX2, GNG11, CTNNB1, CDC42SE1, XPNPEP1, ZNF394, CYTIP, SNAI2, BASP1, TSPO, SRPX, BMP2, GPRC5B, CORO2B, CNTN1, SPINK4, AMIGO2, TMEM140, ARPC1B,
TAC1, RND3, NAV3, CARD10, PDCD4, LGALS4, TIPARP, COPG1, ACKR3, STK10, EFNB2, INPP4B, CLEC3B, MYO5A, ABCA8, RELB, TCN1, BBX, CRYAB, PTGS2, IRS2, MBL2, HNRNPL, BIK, PPARG,
KRT20, BAMBI, AGR2, GSK3B, COL9A2, DIPK1A, ISG20, SCG5, AKAP12, LPAR1, SLC75A1, JMJD6, ITGB4, HSPA6, BHLHE41, CFB, UCHL1, PEG10, HOXD3, H2BC5, LEPR, ABLIM1, DCLK1, ADD3, SPINK1,
SOCS6, FAM171A1, MAP1LC3B, DOK5, CLCN4, THBS1, PMP22, ATF3, ARPP19, WDR7, GALC, CDKN1A, CTTN, UPP1, IER5, RUNX1T1, FUT8, ANXA1, CKS2, GOLGB1, MCUR1, PXDC1, BTG2, CST7, ITPRID2,
NCDN, ZNF652, MAGEA1, TRIM16, GUSBP3, POLDIP2, DCHS1, PTP4A1, AKR1C1, OPTN, FCGBP, AHNAK2, ADAMTS1, IGF1R, ATP2B1, EPB41L3, ATP5F1E, CDR2L, ICAM2, CDH17, TCIM, TENT5C, MMP3, CFH, LXN,
HOXD1, DKK1, ADAM12, H2BC12, CPT1A, HTR2B, CFD, GOLGA8H, NAT1, PLK2, INHBA, DNAJB1, SCRG1, SPATA20, LMCD1, FEM1C, KRT19, SMAD3, GADD45A, IGLL1, DDX11, IER3, PARP12, PLEKHB1, SMAD2,
SPAG9, CEBPG, ROBO1, NID2, NMRK1, RCAN1, BECN1, RHOBTB1, MACIR, CYP27B1, LIF, ARL4A, FAR2, FEZ1, BAZ2B, EHF, IL7R, PTP4A2, DEPP1, OGA, ARPC4, FOXF2, BTG1, SNF8

Decreased expression (250):
HS2ST1, DNAJA3, HOPX, SERPINA1, CA2, MPZL2, XPO7, PCP4, TMSB15A, CPVL, KIF20A, IDH2, BEX1, SPARC, GBP1, RBBP8, IMPA2, CXCL9, SELENOP, CXCL10, APLP2, APOA2, SIRT3, CADM1, HSD17B6,
CTSH, NCAPD3, DMD, MAT2A, LMO3, TIA1, PPL, ACAD8, LOXL1, GLUL, CEP15, SNX10, S100A9, SRSF1, CYP2B6, RAPSN, TACSTD2, NUDT9, SFRP1, ATP6V1D, SDC2, IRF8, ESR1, MYBPC1, PEG3,
RNF130, TNS1, LY6E, EXPH5, SPARCL1, RAB25, S100A8, CXCL14, FBP1, FGFR3, SELL, RTN2, SPINK5, TMPO, MPP1, NHERF1, PAFAH1B1, ERLIN2, SPTSSA, HBB, GSTA4, CEBPA, NUSAP1, PER3, ARG2,
NFATC3, CD200, C7, OLFM1, TFDP1, APOA1, GANAB, ESRP2, RRM2, PRKCB, KRT15, TNNT1, RHCG, GET1, CANX, DAPK1, ATAD2, HNRNPA3, LMNB2, SPRED2, EML4, RBMX, FXYD6, CCNB1IP1, TMEM158,
P4HB, NRGN, CES1, TIMP3, AHSG, CD300A, LAMP5, ARID4A, MYCL, TM7SF2, HYOU1, SNTB1, RIDA, INSIG1, RFC5, IGFBP5, APOM, CDC42EP3, RUFY3, KRT23, ALOX15B, RPRD1A, CLIC3, ATP10D, C4BPA,
SLC47A1, ACADM, GLO1, PTGER3, CYP26A1, WASHC4, ACAT2, BIRC5, PAXBP1, AURKB, CNOT8, CADPS2, CYP2A6, NT5DC2, DLK1, LMNB1, A2M, DIRAS3, MNDA, ORM1, DCPH1, FGFR1, ANOS1, GREB1, NUDT21,
CIT, CBR4, RAB20, P3H2, NPM3, ATP2A2, SERHL2, H2AC25, CDS1, ZNF185, ASGR2, FGR, EXOC5, E2F8, DLGAP5, ADGRL2, SLC35E2B, PTPRN2, AZGP1, CELSR2, CDCA4, DHCR7, MGP, VSNL1, PMS1,
ASH2L, MSH2, SUB1, TMPRSS11D, SFTPA2, HPGD, SFTPC, IGSF6, FKBP5, HACD3, CALML3, ARHGDIB, PHC1, NAGK, HLA-DMB, KIF18B, CEP43, CAPG, SLC19A1, CCNA2, IL27RA, PHACTR2, PPP1CB, PRR15L, TAGLN,
CDH3, CCNB2, TCF4, RMI1, CACNA2D2, ANKRD46, CRNN, KMO, CEACAM6, CCL5, LST1, AHCYL1, FANCL, ASGR1, PRC1, BCAT2, CLEC7A, LIG1, HS3ST1, ITGB2, NFE2L3, GNMT, HAMP, EFNB3, SH3BGRL,
PDLIM5, THY1, KRT1, PTPN3, WEE1, FARP1, ISOC1, MEIS2, MYBL2, ASRGL1, TIMELESS, CCKBR, NUP160, PAFAH1B3, LY6D, RAD23A, FGF13, TOP2A, ITIH2, BGN, CRIP2, SPRR1A, NEMP1, LTA4H, PODXL

Link: https://ncbi.nlm.nih.gov/gene/339834
